Organism: Homo sapiens
Source: Harmonizome dataset LINCS L1000 CMAP Signatures of Differentially Expressed Genes for Small Molecules
Set type: small molecule perturbation
Association: gene-small molecule associations by differential expression of gene following small molecule perturbation
Measurement: gene expression by L1000 assay

Increased expression (35):
1060P11.3, BAG3, CBR3, DEGS1, DHRS2, DNAJB1, EGR1, EMP1, ENC1, FOSL1, GLUL, GPRC5A, H2BC12, HMOX1, HSP90AB1, HSPA1A, HSPA6, HSPD1, HSPH1, IDE, IER5, MDFIC, MLLT11, NCK2, NELL2,
PDGFRA, PMP22, PNP, PPBP, RNMT, SRGN, ST7, STIP1, TENT5A, THBS4

Decreased expression (44):
- CDKN2C (cyclin dependent kinase inhibitor 2C)
- POLR2I (RNA polymerase II subunit I)
- CD24 (CD24 molecule)
- COCH (cochlin)
- SERPINE2 (serpin family E member 2)
- NIPSNAP1 (nipsnap homolog 1)
- GREB1 (growth regulating estrogen receptor binding 1)
- PCP4 (Purkinje cell protein 4)
- PLCB4 (phospholipase C beta 4)
- FST (follistatin)
- CCNA2 (cyclin A2)
- LOXL1 (lysyl oxidase like 1)
- KCNMA1 (potassium calcium-activated channel subfamily M alpha 1)
- MSMB (microseminoprotein beta)
- CCND1 (cyclin D1)
- IGFBP4 (insulin like growth factor binding protein 4)
- PLA1A (phospholipase A1 member A)
- ST6GAL1 (ST6 beta-galactoside alpha-2,6-sialyltransferase 1)
- RNASE4 (ribonuclease A family member 4)
- LPAR6 (lysophosphatidic acid receptor 6)
- NUPR1 (nuclear protein 1, transcriptional regulator)
- ACAT2 (acetyl-CoA acetyltransferase 2)
- GDF15 (growth differentiation factor 15)
- HPGD (15-hydroxyprostaglandin dehydrogenase)
- CXCL2 (C-X-C motif chemokine ligand 2)
- AOX1 (aldehyde oxidase 1)
- AKR1C3 (aldo-keto reductase family 1 member C3)
- IGFBP2 (insulin like growth factor binding protein 2)
- FGG (fibrinogen gamma chain)
- MYCBP (MYC binding protein)
- EZH2 (enhancer of zeste 2 polycomb repressive complex 2 subunit)
- SORD (sorbitol dehydrogenase)
- CDKN1B (cyclin dependent kinase inhibitor 1B)
- NSDHL (NAD(P) dependent 3-beta-hydroxysteroid dehydrogenase NSDHL)
- MTSS1 (MTSS I-BAR domain containing 1)
- TNFSF10 (TNF superfamily member 10)
- CCL20 (C-C motif chemokine ligand 20)
- PLAGL1 (PLAG1 like zinc finger 1)
- CD200 (CD200 molecule)
- ALDH1A1 (aldehyde dehydrogenase 1 family member A1)
- GPX2 (glutathione peroxidase 2)
- CEACAM5 (CEA cell adhesion molecule 5)
- MFAP5 (microfibril associated protein 5)
- CDC20 (cell division cycle 20)

Gene list: BRD-A20697603_T8902_PHH_24.0_h_10.0_um
